Osimertinib (mesylate)_LoVo
Homo sapiens, Harmonizome dataset Tahoe Therapeutics Tahoe 100M Perturbation Atlas

Osimertinib (mesylate) perturbation in LoVo cell line (Tahoe Therapeutics)

Set type: drug perturbation
Association: gene-drug perturbation associations by differential expression of gene following drug perturbation
Measurement: gene expression by RNA-seq

Increased expression (100):
FTH1, EEF2, HSP90AB1, PTMA, DDIT4, HSP90B1, XPO1, HSPD1, PCBP2, GOLGA4, MLEC, NPM1, RPS7, PCLO, RACK1, YBX1, RPL3, TAF1D, SRRM2, ATF4, EIF4B, PPP1R15A, CIB1, HNRNPA1, NRN1,
ARRDC3, BRD2, RPS3, HMGB2, KDM3A, HNRNPDL, KIF5B, RBPJ, HDGF, BHLHE40, NACA, RPS3A, TMF1, ADM, S100A14, RPL23, DNAJC5, NAP1L1, ATP1A4, MIER1, SRRM1, VEGFA, RBCK1, DGKD, MYL6,
UST, SREBF1, APAF1, FXR1, PLBD1, ACSS2, NIPA1, FOSB, FDFT1, ANO10, CHFR, JUN, TPI1, ZNF622, RBM17, ANP32E, HSPA5, GDF15, LOC102724023, IARS2, TRIP10, HILPDA, LRRC23, MSMO1, ANP32B,
YTHDC1, SPTY2D1, DDIT3, ZFP36, HOXA3, RPS2, GTF2F1, FLNA, RNMT, CANX, FOS, PHRF1, MORF4L2, P4HA1, OGA, IMPDH2, AKAP17A, RPS26, GOLGA2, PSMA5, GATAD1, RPL35A, ASS1, SAFB2, AFTPH

Decreased expression (100):
- GAPDH (glyceraldehyde-3-phosphate dehydrogenase)
- EPS8 (EGFR pathway substrate 8, signaling adaptor)
- ITGA2 (integrin subunit alpha 2)
- TPT1 (tumor protein, translationally-controlled 1)
- LMO7 (LIM domain 7)
- GPRC5A (G protein-coupled receptor class C group 5 member A)
- PDE4D (phosphodiesterase 4D)
- MYO1E (myosin IE)
- CD55 (CD55 molecule (Cromer blood group))
- FLNB (filamin B)
- TXNRD1 (thioredoxin reductase 1)
- RPS23 (ribosomal protein S23)
- PTPRR (protein tyrosine phosphatase receptor type R)
- PRSS3 (serine protease 3)
- IMMP2L (inner mitochondrial membrane peptidase subunit 2)
- FOXO1 (forkhead box O1)
- ITPRID2 (ITPR interacting domain containing 2)
- AKAP13 (A-kinase anchoring protein 13)
- SLC7A11 (solute carrier family 7 member 11)
- ITGA6 (integrin subunit alpha 6)
- PKP2 (plakophilin 2)
- PTPRG (protein tyrosine phosphatase receptor type G)
- SLCO1B3 (solute carrier organic anion transporter family member 1B3)
- RPLP1 (ribosomal protein lateral stalk subunit P1)
- RPLP0 (ribosomal protein lateral stalk subunit P0)
- ACTG1 (actin gamma 1)
- FAT1 (FAT atypical cadherin 1)
- WWC1 (WW and C2 domain containing 1)
- VCL (vinculin)
- PKM (pyruvate kinase M1/2)
- ANXA2 (annexin A2)
- MDM2 (MDM2 proto-oncogene)
- THSD4 (thrombospondin type 1 domain containing 4)
- JMJD1C (jumonji domain containing 1C)
- SLC12A2 (solute carrier family 12 member 2)
- STAT1 (signal transducer and activator of transcription 1)
- HLA-B (major histocompatibility complex, class I, B)
- TNFRSF21 (TNF receptor superfamily member 21)
- FOXP1 (forkhead box P1)
- EXT1 (exostosin glycosyltransferase 1)
- MUC13 (mucin 13, cell surface associated)
- TBC1D8 (TBC1 domain family member 8)
- LRRFIP1 (LRR binding FLII interacting protein 1)
- ASPH (aspartate beta-hydroxylase)
- KCNK1 (potassium two pore domain channel subfamily K member 1)
- PATJ (PATJ crumbs cell polarity complex component)
- RPS25 (ribosomal protein S25)
- CCSER1 (coiled-coil serine rich protein 1)
- SHROOM3 (shroom family member 3)
- RPS29 (ribosomal protein S29)
- TJP1 (tight junction protein 1)
- PABPC1 (poly(A) binding protein cytoplasmic 1)
- RPLP2 (ribosomal protein lateral stalk subunit P2)
- RPS21 (ribosomal protein S21)
- ACTN4 (actinin alpha 4)
- PPP3CA (protein phosphatase 3 catalytic subunit alpha)
- MX1 (MX dynamin like GTPase 1)
- CUX1 (cut like homeobox 1)
- TBL1XR1 (TBL1X/Y related 1)
- TCF12 (transcription factor 12)
- RIGI (RNA sensor RIG-I)
- RPS13 (ribosomal protein S13)
- SMYD3 (SET and MYND domain containing 3)
- SERPINB1 (serpin family B member 1)
- RHPN2 (rhophilin Rho GTPase binding protein 2)
- AGAP1 (ArfGAP with GTPase domain, ankyrin repeat and PH domain 1)
- RNF213 (ring finger protein 213)
- EZR (ezrin)
- LRBA (LPS responsive beige-like anchor protein)
- RAP1B (RAP1B, member of RAS oncogene family)
- RPS24 (ribosomal protein S24)
- SPTBN1 (spectrin beta, non-erythrocytic 1)
- SLC38A2 (solute carrier family 38 member 2)
- TMTC2 (transmembrane O-mannosyltransferase targeting cadherins 2)
- PLEKHG1 (pleckstrin homology and RhoGEF domain containing G1)
- PARP14 (poly(ADP-ribose) polymerase family member 14)
- LPP (LIM domain containing preferred translocation partner in lipoma)
- DSG2 (desmoglein 2)
- KRT8 (keratin 8)
- ATXN1 (ataxin 1)
- UBE2H (ubiquitin conjugating enzyme E2 H)
- PTPRK (protein tyrosine phosphatase receptor type K)
- ABHD17C (abhydrolase domain containing 17C, depalmitoylase)
- FRMD5 (FERM domain containing 5)
- TMEM45B (transmembrane protein 45B)
- DSG3 (desmoglein 3)
- RPS11 (ribosomal protein S11)
- MYO1D (myosin ID)
- RPS15 (ribosomal protein S15)
- EGFR (epidermal growth factor receptor)
- P3H2 (prolyl 3-hydroxylase 2)
- ZFAND3 (zinc finger AN1-type containing 3)
- KRT18 (keratin 18)
- CYSTM1 (cysteine rich transmembrane module containing 1)
- RPS6KA5 (ribosomal protein S6 kinase A5)
- SEPTIN10 (septin 10)
- COG5 (component of oligomeric golgi complex 5)
- SH3RF1 (SH3 domain containing ring finger 1)
- RPS6 (ribosomal protein S6)
- PARD3B (par-3 family cell polarity regulator beta)
